9hr tamoxifen
Rattus norvegicus, Enrichr library TG GATES 2020

Set type: genes differentially expressed in rat or human cells and tissues after a compound
Resource: https://toxico.nibiohn.go.jp/english/

Genes (101):
- Bloc1s2 (biogenesis of lysosomal organelles complex-1, subunit 2)
- Clec4f (C-type lectin domain family 4, member F)
- Slc43a1 (solute carrier family 43 member 1)
- Ifrd1 (interferon-related developmental regulator 1)
- Sh3glb1 (SH3 domain -containing GRB2-like endophilin B1)
- Sav1 (salvador family WW domain containing protein 1)
- Slc25a23 (solute carrier family 25 member 23)
- Jam3 (junctional adhesion molecule 3)
- Sectm1b (secreted and transmembrane 1B)
- N4bp2l1 (NEDD4 binding protein 2-like 1)
- Fkbp11 (FKBP prolyl isomerase 11)
- Slc19a2 (solute carrier family 19 member 2)
- Cenpv (centromere protein V)
- Gzma (granzyme A)
- Adss1 (adenylosuccinate synthase 1)
- Hes1 (hes family bHLH transcription factor 1)
- Gde1 (glycerophosphodiester phosphodiesterase 1)
- Rasd1 (ras related dexamethasone induced 1)
- Nsun4 (NOP2/Sun RNA methyltransferase 4)
- Chka (choline kinase alpha)
- Ednra (endothelin receptor type A)
- Eif4ebp3 (eukaryotic translation initiation factor 4E binding protein 3)
- Fcna (ficolin A)
- Asns (asparagine synthetase (glutamine-hydrolyzing))
- Cyp3a9 (cytochrome P450, family 3, subfamily a, polypeptide 9)
- Por (cytochrome p450 oxidoreductase)
- Pmm1 (phosphomannomutase 1)
- Glyctk (glycerate kinase)
- Ccnd1 (cyclin D1)
- Acsl3 (acyl-CoA synthetase long-chain family member 3)
- Trim36 (tripartite motif-containing 36)
- Tnik (TRAF2 and NCK interacting kinase)
- Foxo1 (forkhead box O1)
- LOC134484068 (testis-specific gene A8 protein-like)
- Idnk (Idnk, gluconokinase)
- Gjb2 (gap junction protein, beta 2)
- Slc25a32 (solute carrier family 25 member 32)
- Baiap2l1 (BAR/IMD domain containing adaptor protein 2 like 1)
- Higd1a (HIG1 hypoxia inducible domain family, member 1A)
- Ube2g2 (ubiquitin-conjugating enzyme E2G 2)
- Ugt2b34l1 (UDP glucuronosyltransferase 2 family, polypeptide B34 like 1)
- Rab20 (RAB20, member RAS oncogene family)
- Cdt1 (chromatin licensing and DNA replication factor 1)
- Vav2 (vav guanine nucleotide exchange factor 2)
- Lmo7 (LIM domain 7)
- Lrp5 (LDL receptor related protein 5)
- Syf2 (SYF2 pre-mRNA-splicing factor)
- Ifitm3 (interferon induced transmembrane protein 3)
- Rhobtb1 (Rho-related BTB domain containing 1)
- Cry1 (cryptochrome circadian regulator 1)
- Nr0b2 (nuclear receptor subfamily 0, group B, member 2)
- Tbl1x (transducin (beta)-like 1 X-linked)
- Cgn (cingulin)
- Mvd (mevalonate diphosphate decarboxylase)
- Rexo4 (RNA exonuclease 4)
- Ubash3a (ubiquitin associated and SH3 domain containing, A)
- Slc12a4 (solute carrier family 12 member 4)
- Cidea (cell death-inducing DFFA-like effector a)
- Pgpep1 (pyroglutamyl-peptidase I)
- Mknk2 (MAPK interacting serine/threonine kinase 2)
- Paip1 (poly(A) binding protein interacting protein 1)
- Tpcn1 (two pore segment channel 1)
- Phgdh (phosphoglycerate dehydrogenase)
- Bri3 (brain protein I3)
- Mcm6 (minichromosome maintenance complex component 6)
- Tmem258 (transmembrane protein 258)
- Arrdc2 (arrestin domain containing 2)
- Fpgs (folylpolyglutamate synthase)
- Bst2 (bone marrow stromal cell antigen 2)
- Rsu1 (Ras suppressor protein 1)
- Ldlr (low density lipoprotein receptor)
- Eef1akmt2 (EEF1A lysine methyltransferase 2)
- Csad (cysteine sulfinic acid decarboxylase)
- Astn1 (astrotactin 1)
- Dcaf13 (DDB1 and CUL4 associated factor 13)
- Olig3 (oligodendrocyte transcription factor 3)
- Slbp (stem-loop histone mRNA binding protein)
- Sds (serine dehydratase)
- Nfe2 (nuclear factor, erythroid 2)
- Wee1 (WEE1 G2 checkpoint kinase)
- Etnk2 (ethanolamine kinase 2)
- Nudt21 (nudix hydrolase 21)
- Gadd45b (growth arrest and DNA-damage-inducible, beta)
- Cldn25 (claudin 25)
- Scn1b (sodium voltage-gated channel beta subunit 1)
- Ptprs (protein tyrosine phosphatase, receptor type, S)
- Dock6 (dedicator of cytokinesis 6)
- Mfsd2a (MFSD2 lysolipid transporter A, lysophospholipid)
- Xtbd1 (XRN2 binding domain containing 1)
- Rell1 (RELT-like 1)
- Fbxo5 (F-box protein 5)
- Bbox1 (gamma-butyrobetaine hydroxylase 1)
- Orm1 (orosomucoid 1)
- C1qa (complement C1q A chain)
- Spink1 (serine peptidase inhibitor, Kazal type 1)
- RT1-S3 (RT1 class Ib, locus S3)
- Mtmr7 (myotubularin related protein 7)
- Hacl1 (2-hydroxyacyl-CoA lyase 1)
- Actg1 (actin, gamma 1)
- Slc49a4 (solute carrier family 49 member 4)
- Abhd15 (abhydrolase domain containing 15)
